Gene list: hypoxia GDS2759 mcf7:104
Species: Homo sapiens
Database: Enrichr library MCF7 Perturbations from GEO
Study: GDS2759
Set type: genes differentially expressed in MCF7 cells after a perturbation
Resource: http://www.ncbi.nlm.nih.gov/geo/

Up-regulated or higher (372):
KLHL24, KDM3A, HBP1, SAV1, BNIP3L, SALL4, TMEM94, P4HA1, ARID3A, SPOCK1, LOXL1, IER2, MAGED4B, LNPK, INHBA, SPAG4, SYDE1, GPRC5A, WEE1, HK2, ANXA1, GAD1, MTMR11, HLA-DRB5, NFIL3,
PXDN, WNT10B, RIPK4, ITGB4, MAP3K8, GJA1, NFKB2, VEGFB, KRT7, FOSL2, TRIB2, ZSWIM4, C11orf96, LDHA, ACAP1, PYGL, SLC17A5, PLAUR, TNNT1, VTCN1, VEGFA, AFF1, JUN, RIOK3, HES1,
FAM216A, ZMYND8, S100A4, INSIG2, CTAGE6, SH3GL3, MALL, IRF2BP2, ORAI3, LETMD1, SOX9, SCNN1B, PPP2R5B, NDRG1, RNF183, PCOLCE2, HLA-C, PDK1, HMGCL, NHLRC3, TPM2, DPCD, EEF2K, DUSP1, EFHD1,
CDCA7L, MAP7D2, KMT2E, RRAGD, EGLN3, STC1, LOX, SAMD4A, HORMAD1, SAT1, YEATS2, LIF, ANGPTL4, PCOLCE, ZNF511, PPP1R15A, STC2, NOL3, PCP2, DLL1, LIMCH1, TMEM74B, LXN, KDM5B, VPS37D,
MXD1, CYP1A1, HILPDA, EDN1, BPIFB2, RGCC, BNIP3, PHF21A, EXOC3L1, GADD45B, BICRAL, SETBP1, INHA, DEGS2, INSIG1, SHB, NAMPT, EFEMP2, IGFBP3, ADM, PGM1, DBP, MYEOV, ENO2, WDR54,
PDK3, APAF1, CADM1, FANK1, TUFT1, DAAM1, ZNF821, VEGFC, PCDHB3, SCARB1, ADPRM, PLIN2, RNASE4, FEM1C, ITGA5, NECTIN4, UPK1A, ARRDC4, MCCC2, PBXIP1, BAIAP2L1, TUBA4A, RAB20, PIM1, BACE2,
WASHC3, VMP1, AHDC1, SLC2A12, MROH2A, PFKFB4, RNF122, SORL1, CLDN12, DTNA, CCN2, HCFC1R1, PTPRN, BBX, SH2B2, ITPR1, ZNF395, ZCCHC7, ANKZF1, FOXD1, SAP30, SERPINE1, S100P, PGK1, HEY1,
CITED2, RASSF7, ZNF84, MUC1, PRPH, CEBPD, GYS1, ANKRD37, MIDEAS, PODXL, NMB, PLAC8, FUT3, ATXN1, PLOD2, CSGALNACT1, PPME1, ATOH8, SLC29A4, CA5B, ECE1, THAP8, DSCAM, MMEL1, CXCR4,
EGLN1, ELF3, TLE6, CBLB, DNASE1, DHX40, WSB1, MB, PKD1, SEC61G, EHD2, GPR137B, SLC2A1, ADORA2B, SYNGR3, DSC2, LAMB3, GFPT2, EVL, NEBL, ABHD14B, IGFBP5, ROPN1L, GALNT18, BCKDK,
ST8SIA6, HLA-B, EFNA3, KAZALD1, LOXL2, POLR2H, ISM2, FOS, HERC3, DPYSL4, MST1, UPRT, MBNL2, TUBA1A, MPI, CKB, MNT, DDIT4, DNM2, SLCO4A1, CCN5, POFUT4, CYP1B1, PPP1R13L, BHLHE40,
NREP, MLLT3, ERRFI1, SEMA3B, ANKMY2, KRT15, TANC2, CSRNP1, PAM, TMEM45A, FBXO15, DPYSL2, EEF1AKMT3, ADA, IER3, CSRP2, TSC22D2, KRT16, ERO1A, RLF, IL17C, SRPX, PER1, CEMIP, ISG20,
MT1M, TXNIP, GPR146, TNFAIP8, HOXA5, LRP1, KRT17, PLXNB3, TMEM143, DHRS3, KLF6, CIART, OLFML2A, MT1H, DSP, DDIT3, TRIB3, PIK3IP1, CYB5A, EGR1, TMEM123, THEMIS2, EDN2, VKORC1, DENND5A,
OPN3, QSOX1, RASD1, CCDC28A, NUDT18, MMP11, DIPK2A, LDHD, TGFBI, PRELID2, AMIGO2, THBS3, HACL2, ALDOC, TMEM263, PDGFB, STYK1, SAMTOR, CCNG2, RAB3A, SRD5A3, TMEFF1, GPI, ROR2, SLC25A45,
MT1X, CA9, GDF15, EGR2, YPEL1, STBD1, PFKP, TMEM45B, RSPH3, HSF4, BTG1, S100A6, AKAP14, P4HA2, PCED1B, TNIP1, PPFIA4, RASAL1, ID2, NCKIPSD, MTFP1, CAV1, ZNF175, LMTK3, HOXA13,
MYADM, ZFP36, ANO6, KLF4, TIPARP, MYC, CALCOCO1, S100A3, AK4, PLOD1, B3GNT4, ZBTB25, S100A2, N4BP2L1, FOXO1, PDGFRL, VLDLR, ANG, RNF113A, CELF5, PNMA2, GBE1

Down-regulated or lower (228):
GRWD1, LRRC59, SRPRB, SLC35C1, LETM1, ZNF689, DOCK8, WDR77, URB2, RBM24, TREX2, DHX9, FBXL6, SCFD2, C9orf152, CYB561A3, MPHOSPH6, ESR2, COA7, ALDH4A1, GOT2, POLR3K, RHOD, NOM1, SLCO3A1,
NUDC, SRM, CHUK, CHKA, CNTNAP2, ATF5, TAF9B, FICD, CORO1A, LRR1, HGH1, SLC2A6, PDF, EEF1E1, GYG1, PARP12, DGAT2, GSKIP, SAR1B, RAB5IF, STX3, HNRNPAB, ETF1, MPDU1, JMJD8,
SRP19, GLA, ZDHHC14, LOC284379, ZNF35, GDPD3, SNX19, PSME3, ADORA1, NUDT16L1, PPIL1, CCNO, ODC1, LTV1, TPK1, SYNGR2, RIOX1, TELO2, AGR2, LRWD1, CALML5, SLC52A2, SLC47A1, PSMD1, INTS15,
SLC25A33, KPNA2, TSEN2, AEN, GFM1, PSEN2, DOLK, SLC26A2, SLC24A3, PITPNA, HSPA8, EIF2B3, OTUD6B, FKBP4, AP1B1, EEF2KMT, RAMP1, CCND3, MTOR, ITGAE, DAGLA, GFUS, CCDC86, RRS1, RGS16,
KLK6, FZD9, WFS1, SLC39A3, XPR1, SLC4A11, ATP6V0D1, TTC13, MTARC1, CCNQ, PLLP, IDH3A, DPH2, TMEM50B, SLC25A44, MOCOS, LY6H, ACOX2, ATAD3A, USB1, IGFLR1, ARFRP1, PNPT1, CXCL12, TOR3A,
AUNIP, PCDH19, TSSC4, DOK7, OSTM1, FAM222A, PDZK1, ZWILCH, STIMATE, TRAPPC14, PSMD2, PRODH, HSPA5, GTPBP4, ICMT, NQO2, SCAMP3, MRPL41, HYOU1, TMEM138, CYB561D2, MON1A, LYPLA1, ADCY5, ELOVL5,
ATP6V0A2, PSMD7, DOHH, ADRA2C, ZMPSTE24, NDUFAF6, HS3ST3A1, SDF2L1, C1orf122, RRP36, SOX18, HSPH1, RRP9, MIIP, FASTKD5, RUVBL1, HMBS, CDH26, PIGW, TEDC2, IL1R1, WWC1, SLC25A15, SLC7A6, SNAPC5,
SPOUT1, AKR1B10, GAL, MSX1, NDUFAF4, SLC5A6, AIMP2, IDE, SLC43A2, DOLPP1, RNASEH1, TSEN15, ABTB2, SLC35B1, RASL11B, LY6E, SGK1, NQO1, RMC1, LSM10, GABBR2, NOC4L, MAOB, MPV17L2, SLC27A4,
LARP4, SEPTIN11, DDX21, GAS2L1, CRELD2, KCNJ8, RRP12, NIP7, SURF2, FLAD1, LSG1, RBM14, MCRIP2, CTPS1, GPS1, PNO1, RTN4IP1, AOX1, ACSS1, ANAPC7, SLC35B4, WDR4, ADAT1, SLC38A12, FH,
SUSD3, ASRGL1, RHOU
